Gene list: BRD-K05535086
Species: Homo sapiens
Database: Harmonizome dataset LINCS L1000 CMAP Chemical Perturbation Consensus Signatures
Set type: small molecule perturbation
Association: gene-small molecule associations by differential expression of gene following small molecule perturbation
Measurement: gene expression by L1000 assay

Increased expression (224):
FEZ1, HDAC4, ASCC3, UBE2L6, ENOSF1, FAM107A, ATP5IF1, FYN, NAA11, SUPT20H, PYGL, LDHA, RSU1, SOHLH2, PCDHGA3, HLA-B, YES1, PXN, FBN1, OSBPL11, CLIP3, MDFIC, CRYAB, KPNA3, OSBPL3,
DOCK9, DDX60, AGT, VAMP5, CD226, TRAPPC10, GIMAP6, TCEA2, PAMR1, NIPSNAP1, PAM, MAPK9, BEX4, MYOZ1, MYO10, HTATIP2, HIPK1, B2M, RHOBTB3, AK1, PEX6, KCNC3, SORBS1, CTSB, PHF11,
ATP2A2, GH1, PARP4, ZNF106, CAT, RTCA, ZDHHC13, PSMB9, NACC2, SYNE3, SMARCD3, ATP2C1, PPA1, IFI16, NYNRIN, HEY2, ERCC5, BMERB1, SLPI, CAPRIN1, GPX3, NPR3, DUOX1, POSTN, NRCAM,
CD99, CD74, ADH5, MYH6, DRC11, URI1, PSME1, APOL6, RCBTB2, GBP1, NISCH, HLA-A, HOXB2, AKAP11, MAF, VPS13B, ITGAL, PLSCR1, ALX1, SLC30A9, NLRP2, ABCD3, MALT1, SAMHD1, CP,
SPANXD, USP24, GTF2I, ANXA4, PODXL, ASAP3, EIF3F, EXOC2, GDF5, FOLR1, EFEMP1, OLFML3, SLC35E2B, REV3L, HSPB8, RRAS, ACTG2, AGPAT1, ADAM20, ATP2B4, PIK3C2A, TRPC2, ITGB7, SYPL1, TMOD1,
RARG, PREP, RHCG, HERC1, PRCP, RABGGTA, CSF1, NMRK1, NNT, CASS4, SPG11, NCSTN, CRNN, CALCB, TRAF3IP2, PCDHGA10, SNTB1, HLA-DRA, TNNC1, ACTN3, UBL3, ALDH3A2, TP53I3, RPL10A, TNFRSF25,
ACTA2, SPRR2B, ATP7A, UBE2A, APLNR, PLAA, MYL9, ANKS1A, KANSL3, HLA-DRB1, ANK1, PSMB8, FABP5, TNKS, DCTN3, MMRN1, UFM1, NDUFA7, TRIP6, LXN, ETHE1, TRIM22, COLEC12, ERAP1, EHBP1,
UPK1B, TRIM13, LMO2, SKIC3, REC8, HTATSF1, MYL7, TRDMT1, ENTREP1, DPF3, PCDHB6, CRCT1, SF3B4, PEX19, RAMP2, FBLN5, PARVB, SPRR3, RTP4, CALCA, SLC7A7, SRGN, GIMAP4, LRCH1, TBC1D5,
TAL1, DNAJC13, MEAK7, ARPC1A, TNNI3, FAM124B, EGFR, NID1, MSRB2, ZNF516, TTLL1, TUBG1, PSG5, SUCLA2, NELFE, SLC41A3, CSH1, ARFGEF1, RAP1GAP, TMEM14A, MFAP2, LTBP1, PLPP1, HS2ST1

Decreased expression (250):
GLOD4, H1-0, LPAR4, FLCN, GRM3, SLC44A1, IGF2BP1, MOBP, IER2, CNPPD1, RYBP, ZNF430, SSTR3, HTR1E, BDH1, RAB3GAP1, DOHH, EGR1, RFPL1S, FBXW7, CPNE1, FOXO3, KPNA1, CHML, EPB41L4B,
ISG20L2, ARF6, ZNF410, MRM3, ANKRD49, HTR4, TUBD1, VEZT, FCHO1, ENOX1, RFWD3, KIF3B, GULP1, FRMPD4, ETS2, ZNF506, RAB8A, SEMA6A, SLC30A3, TJAP1, HTR2A, FFAR2, ASB8, ZNF768, TSPAN2,
CGREF1, IPPK, PSD, MCM5, MT1F, MOG, UBIAD1, CNKSR2, COA7, SCGB2A2, SCAI, LHPP, GNA12, CRYBB2P1, ZNF787, BCAS1, NDUFAF7, CACNG3, CCDC121, FA2H, CCNJL, HS3ST2, SFXN3, GPBP1L1, GRIA3,
GTPBP1, PTK7, ACE2, PCLO, JUND, NUFIP1, ADGRB3, USP53, BLNK, KBTBD11, PEX26, S100G, HCK, SLCO4A1, PPP6R3, TMED3, NME6, CHN2, LAMP5, APOLD1, SRSF5, RASL11B, GTF2H3, NR1H4, ANKH,
KIAA0319L, METTL1, QTRT1, EIF1AX, SCO2, VGF, UBE2Z, COLGALT1, RECQL4, ZSCAN12, HNRNPA0, INHBC, NTRK3, TPH1, TUFT1, ADGRE2, BIN3, GCAT, CLCF1, STAU1, NPPB, FBXO7, TMEM63A, AAR2, CENPBD2P,
DHRS2, SLC25A17, MT1H, DDAH1, VPS35, PTPN1, MAPT, SULT4A1, PLEKHA2, PTPRR, FAAH, ITCH, MYT1L, C2CD2L, AGAP2, ATP2A3, TTC4, BTBD7, PPARGC1A, CRX, ELAVL3, SLC4A8, QTGAL, CLSTN3, BSDC1,
TSC22D3, CASP5, JUNB, DDX27, DGKB, TNN, DPYSL4, ZNF426, SMIM14, MLF2, SMG1, MT1G, CC2D2B, PPCDC, TBX4, CDK5RAP1, TPMT, SRRD, MYH15, SLC17A7, NBL1, GRIN2B, UPF1, UNC5B, KIF1A,
POLR1D, LMTK1, OR3A1, KLF2, BRD2, FOXO4, KCNV1, S1PR4, TOE1, DLX2, CACNA1C, BEGAIN, DLGAP2, SSTR2, C1orf216, ARMCX5, DDX21, MAP2K3, MYO7B, IP6K1, DENND5B, NOC3L, SLC25A37, BANP, BSN,
CPVL, BSPRY, NELL1, ZNF696, ITPKA, SPATA2L, TTBK2, KIAA1614, ERC2, NFYC, PID1, H4C1, ERGIC3, TTLL7, PELI2, FXR1, CPA4, ALPG, GUSBP3, ZNF224, COX11, GLA, RRP12, CRK, THG1L,
RGS16, GEM, PLEKHG3, EEF1D, PNLIPRP2, ZNF669, LITAF, CNOT9, SHC3, UAP1L1, PPP3R1, DOC2A, ARSF, SUPT4H1, CTNNBL1, VNN1, MRPL52, LAMA3, MED8, PTPRH, TRIM17, ENTREP2, NUDT7, GREM1, SV2B
